# TSKU

Organism: Homo sapiens
Source: CM4AI KOLF21J CRISPRi Gene Perturbation Atlas, Harmonizome

Up-regulated genes (197):
ZCCHC17, CD177, SERINC4, GBE1, PKDREJ, TMEM38B, XCL2, SLC26A1, GDNF, TP63, P2RY4, SREBF2, EWSR1, PRB1, OLFM4, KCNMB1, TPPP2, FRMPD1, FGF18, C1orf141, DCBLD1, IZUMO3, IL37, IL12A, TPH1,
MUC22, WDFY4, NLRP10, RNASE7, OPTN, CD84, ARHGAP40, OR2Z1, CIMAP1B, CGB2, TLR8, SMPD3, ZFR, SUZ12, CDR2, MMGT1, TRIM59, AREG, TDRD9, CYP8B1, DNAAF6, DOK2, RIIAD1, LRRN4, TAL2,
AKAP9, TBC1D28, TSPAN1, CFAP157, TBC1D10C, DCST1, ARHGEF4, C2CD4B, PPP1R15A, KRABD1, BHMT2, HKDC1, RBM42, PTPA, FBP2, KCNG2, SEPTIN8, CYP3A43, MINAR2, LMOD2, ROS1, GJD2, NOA1, ZNF804A, C8orf48,
AIPL1, CYTH4, SULT2A1, TIMMDC1, TRIM50, CPA2, OR56B1, ZG16, TSNAXIP1, FBXO40, SLC22A16, PRH2, CAPZA2, SLC2A5, FAM229A, NPIPB9, ARHGAP15, UNC13C, SKOR2, B4GALNT2, FAM9B, EXTL1, PDE6A, TMEM132D, ANO3,
MUC13, PAGE4, AMZ1, GOLGA6L25, IL23R, SAA1, ABCC11, SLC38A3, TRPC5OS, TCEAL4, CX3CR1, ZNF648, LCN8, BRDT, HTR6, ABITRAM, ALDOB, ETV3L, SCGB1A1, NPAP1, LRRC61, GPX6, PTGER1, MYF6, UNC5C,
CCDC78, EPHB3, OR51M1, LRRC74A, NYX, HOATZ, UTS2R, C9, KCNRG, TRIP11, SLC2A7, TPSB2, C10orf105, ADGRD2, UGT2B15, CLDN1, CLEC2L, CCDC166, IYD, ESAM, GTF2IRD2B, STX2, PPP1R27, ANXA10, RIPOR3,
PRSS21, LTB4R2, PRXL2C, LIPC, SNX19, ZNF534, KLK5, KLK2, BIRC3, ITGB2, KCNA5, POLR2G, CHRND, DCAKD, TAL1, KRI1, SPMIP11, CXCR2, TMEM132C, DEFB124, ASB4, CPO, KLRK1, TMEM170B, AGTR1,
STK26, YPEL4, OR13C3, MS4A13, SLC22A6, ARHGAP31, TRAT1, XPNPEP2, ZNF705D, ITGAD, EDDM3A, GPR35, SPMIP1, ACOT12, RSAD2, RNF180, SYNE3, UPP1, CSF1R, C11orf16, XCL1, OLIG1
